Organism: Homo sapiens
Source: Enrichr library LINCS L1000 Chem Pert Consensus Sigs
Set type: genes differentially expressed after treatment with a drug or compound
Resource: https://maayanlab.cloud/sigcom-lincs/#/Download

Up-regulated or higher (246):
A1CF A2M ABCG2 ABLIM1 ACOT9 ACTA2 ADA2 ADAM10 ADD3 ADI1 AK4 AKAP7 AKR1A1 AMD1 ANPEP ANXA1 ANXA6 AOC1 APOBEC3B APOC2 APOO AQP1 ARHGAP26 ARHGEF6 ATF3
ATP5MC2 B3GNT2 B4GALT4 BAALC BAMBI BATF3 BBOX1 BHLHE41 BLM BPHL CA2 CALML4 CD200 CD93 CDC20 CDC42 CFI CHEK2 CHI3L1 CHL1 CLDN10 CLDN8 CLEC11A COBL COCH
COG7 COL9A3 CRABP1 CRIPT CRYL1 CSRP2 CTNNB1 CTSO CTSS CX3CL1 DAZAP2 DEFB1 DHFR DIAPH2 DRC9 EFNB2 EHHADH EIF5A ERAP2 ERLIN2 EYA2 FAIM FAM107A FAM162A FAM171A1
FAR2 FCGBP FCGR2A FCGRT FERMT1 FGF1 FGFR4 FJX1 FMO2 FOSB GAP43 GATM GBP1 GFAP GLDC GPM6B GRAMD1C GSTO1 HERPUD1 HEY1 HMGB2 HOXB7 HSP90AA1 HSPA1A HSPA2
HSPA6 HSPD1 ID3 IGF2BP2 IL2RG IL6ST INPP5F IPO7 IQGAP2 IVNS1ABP KCNJ16 KLF4 KLF6 KLK10 KRCC1 LAPTM5 LEFTY1 LMO4 LSM5 LTF LY75 LZTS3 MAFB MAGT1 MAP2K5
MAT2A MATN2 MIS18A MMP12 MMP9 MPPED2 MRPS16 MSRA MT1E MT1F MT1G MT1H MT1HL1 MYLK NAB1 NDC1 NDRG2 NFATC4 NID2 NMI NMRK1 NRIP3 NRN1 NT5E NUCKS1
PADI2 PAH PAK1 PAMR1 PBK PBLD PCK1 PDE4B PDLIM4 PECR PER2 PER3 PGAM1 PIPOX PIR PJA2 PLA2G2A PLBD1 PLEKHB1 PLGRKT PLK1 PLOD2 PLP1 PLPBP PMP2
PNKP PODXL POLE3 PRPF4 PRRG4 PSIP1 PSMD10 PTN PTPRZ1 RAD23B RARRES1 RBP1 RCN1 REEP5 RGCC RGS1 RHOB RMI1 RMND1 RNF167 RPS26 RPS4Y1 S100A10 S100B SALL1
SARAF SAT1 SATB2 SELENOW SELL SERPINA1 SERPINA3 SFRP4 SLC17A3 SLC22A4 SLC2A10 SLC44A4 SLC4A4 SORBS1 SPARC SPARCL1 SPATS2L SPP1 ST3GAL6 STEAP1 STOM STX12 SYT11 TANK TARBP1
TDP1 TDRD7 TF TMBIM6 TMEM176A TMT1A TNFSF10 TOMM20 TP53I3 TRIP13 TUBB2A TUBB2B U2SURP UCHL1 UGT2B28 UQCRH VAV3 VPS35 WWTR1 XPO7 ZFP36L2

Down-regulated or lower (247):
ACSL1, ACTA1, ADARB1, ADGRF5, AGRN, AKR1C1, AKR1C2, AKR1C3, AKT1, AMIGO2, ANXA3, APOD, AQP3, ARG2, ARNT2, ASNS, ASPN, ATP2A3, ATP6V0D1, ATP9A, AXL, AZGP1, BCAP31, BPIFA1, C1QA,
C4BPA, C7, CACNA2D2, CALML5, CCL19, CCL20, CD36, CD55, CFD, CHGB, CILP, CITED2, CKM, CLCA2, CLEC3B, CLGN, CLIC3, CNPY3, COL4A5, COL4A6, CPA3, CRISP3, CST6, CTSL, CXCL1,
CXCL2, DAAM2, DCLK1, DEFA5, DEGS1, DES, DHCR24, DHCR7, DKK1, DOCK9, DPT, DTX4, E2F2, EEF1A2, EFR3A, ELANE, EPHA2, EPHA3, EPS8L2, ESRP2, EXT1, FAM50A, FASN, FBLN1, FCER1A,
FGG, FHL1, FHL2, FUT1, G6PD, GAREM1, GCNT3, GDF15, GNA11, GNA15, GNAI1, GNAS, GSE1, HCFC1R1, HDC, HLA-DRA, HPGD, HSPB3, HSPB7, HSPB8, IFI44L, IGF2R, IKZF1, IL6, INHBB,
INPP4A, INPP4B, INPP5A, INPPL1, IPO13, ISG15, ITPR3, JCHAIN, JMJD6, KANK2, KCNK3, KCNS3, KLF13, KLHDC2, KLHL41, KRT19, KRT7, LAMA2, LAMA5, LBH, LDOC1, LGALS3BP, LGR4, LIMCH1, LPAR2,
LPCAT1, LY6E, LYPD3, LYZ, MAGEA12, MAGEA3, MAGEA6, MAGEB2, MARCO, MB, MBP, MEST, MFAP4, MITF, MLPH, MMP2, MN1, MOSPD1, MRPL12, MTCL1, MXRA7, MYBPC1, MYC, MYH2, MYL1,
MYL2, MYOF, NBEA, NELL2, NFATC3, NFKBIE, NIT1, NNMT, NUAK1, NUPR1, NUSAP1, NVL, NXN, OPN3, OSBPL10, P4HB, PAFAH1B1, PAM, PAX5, PCLO, PDE10A, PDGFC, PDLIM5, PEG10, PFKM,
PHACTR2, PIK3R3, PKN1, PLAAT3, PLAC8, PLIN2, PLXNB2, POLG2, POLR1D, PPARG, PPL, PRTN3, PTP4A3, PXN, QSOX1, RAB8A, RAC2, RBCK1, RND3, RTN2, S100A14, S100A2, S100A8, S100A9, SEMA3C,
SFN, SFTPB, SFTPD, SIKE1, SLC18A2, SLC29A1, SLC38A1, SLC4A2, SLC7A5, SLCO4A1, SLIT2, SMAD7, SOCS1, SOCS2, SPOCK1, SPON2, SPRR1B, SRD5A1, SSX1, STAP1, STK39, TACSTD2, TAX1BP3, TBC1D16, TCAP,
TENT4A, TGFB1, TGFBI, TIMP1, TLR4, TMC6, TNNC1, TNNC2, TNNI2, TNNT1, TPSAB1, TPSB2, TRIB3, TSC22D1, TSPAN4, TTN, TXNDC9, VASP, WASF1, WWC3, YBX3, ZNF586

Gene list: AZD-7687
